Gene set: Transciptome 18 Breast Llines GSE152102 9
Species: Homo sapiens
Database: Enrichr library RNAseq Automatic GEO Signatures Human
Study: GSE152102
Set type: genes differentially expressed between conditions of a GEO RNA-seq study

Up-regulated or higher (250):
SULF2, CTDSP2, RAB30, RPL36A, LPCAT1, NEBL, ERBB3, XPC, PRLR, MAPK6, GSR, ANKRD50, RPS6KB1, BCAS3, TPT1, SCUBE2, MAN1A1, CRABP2, ENSA, UGDH, SACK1B, UNC13B, ARMCX3, SCAMP1, ELOVL2,
ATP9A, H3-3B, EEIG2, PSMC5, ZMYND8, TLK2, GLA, ZHX3, TRAFD1, LRRC37A16P, TSPYL1, CDH1, AKR1C3, ARMCX2, NR2F2, CUX1, GFRA1, TSPAN13, AGR2, EPHA7, VAV3, CEP15, TUBA1A, ZNF652, BRIP1,
TOP2B, TSC22D3, LGALS3, ARHGAP35, TMED8, NET1, ESR1, NECAB1, HIPK1, FBP1, CXCL12, ST6GALNAC2, CA12, NRCAM, CSDE1, EPHA4, GTF2IP4, THOC7, SLC7A2, IRS1, PIAS3, CLU, GPD1L, METTL9, SMIM14,
SASH1, GREB1, GNA13, DCLRE1B, HNRNPH2, ELP2, LARGE1, SYTL2, FXYD3, TUBD1, FAM168A, NBN, PSMD6, EMP2, SLC39A6, PCDH7, CITED2, HEATR6, GNAS, CA2, COXFA4, ADCY1, PRSS23, TENT5A, PLCB1,
JARID2, ATP5MC2, VEZF1, SUPT4H1, SEMA3C, SEPHS2, THSD4, KRT8, AKR1C2, SERTAD3, SYTL4, USP32, SLC25A5, TMBIM6, TMEM64, TPD52L1, DHX40, ISOC1, MAP3K1, TMEM164, PTEN, BPTF, RAB3D, ALDH6A1, SMG8,
APPBP2, CHD6, AIF1L, EIF3C, ARRDC3, RPS14, PPM1D, RRM2B, UBR7, TRIQK, KITLG, TRIM33, FKBP4, MSI2, LONRF2, PRR15L, HMCN1, SULF1, PIP4K2A, PIK3R1, CLTC, MID2, FAM120AOS, IGSF1, BTF3,
ABHD2, PRICKLE2, BCAS1, B3GALNT1, ELAPOR1, SLC2A10, SLC6A14, H1-3, KCNJ3, FOXA1, GSTM3, PAPSS2, DCPH1, DKK1, IGFBP4, IGF1R, TRIM37, KRT18, PPM1H, DENND2D, XBP1, PI4KB, MLPH, ID2, CERS2,
PCDH10, BCAS2, NCAM2, SLC24A3, CPT1A, DECR1, TXNIP, PARD6B, SMARCD2, MTSS1, PRKAR1A, ABAT, TBC1D9, SFXN2, ZNF217, LMBR1, RMND1, AVL9, SPTSSB, SERINC5, EIF4B, TTC39A, DIP2C, MTMR4, ENPP1,
ARID5B, PGR, INTS2, GRHL2, TCAF1, IGFBP5, ARSD, TOB1, ATXN7L3B, CYB561, UBFD1, CIPC, NRAS, TMEM26, COX6C, SIKE1, LNPEP, GRB2, INPP4B, KLF10, NMD3, GALNT4, MYB, KCNJ8, BRINP3,
RAD51C, GSE1, MEST, BEX3, H4C15, MAGED1, FREM2, SLC9A2, PLEKHF2, PRMT6, MED13, RAB15, H1-0, ESYT1, DCAF7, DSCAM, MREG, EML1, ARFGEF3, ZMYND11, RHOBTB3, MAGED2, GATA3, NCOA3, TMED10

Down-regulated or lower (250):
ABCC4 ACSL1 ACSL4 ADAM19 ADGRF1 AGPS AIDA AKAP12 ALDH1A3 ANO1 ANTXR1 ANXA1 ANXA3 APP ARHGAP29 ATP6V1B2 BACE2 BCAR3 BCAT1 BIRC3 BMAL2 BRWD3 BTG3 C3 CALD1
CALU CAPN2 CASP3 CBFB CCDC71L CCL2 CD44 CD59 CDC42BPA CDCP1 CDH13 CDK6 CFAP97 CFB CHML CLIP4 CLMP CNN3 CNTLN COL8A1 COXFA4L3 CRYBG3 CSGALNACT1 CTSC CTSZ
CXCL1 CXCL2 CXCL3 CXCL6 CXCL8 CYLD DAPK1 DCBLD1 DCBLD2 DCTD DDX60L DEGS1 DENND2B DSC2 DSE EDN1 EFEMP1 EGFR EGLN1 EHF EIF3M ELL2 EMP1 ENAH ERAP2
ERRFI1 ETS1 ETV6 EXT1 EXT2 F3 FADS1 FADS2 FAP FAT1 FBN1 FBXO32 FDCSP FERMT1 FGD6 FHOD3 FN1 FNDC3B FSTL1 FXYD5 GCLM GDA GLS GNE GPCPD1
GPRC5A GRAMD1B GREM1 GSAP HAUS6 HDAC9 HEATR1 HEPHL1 HSD17B12 HSD17B2 IGFBP3 IL18 IL1A IL20 IL24 IL36G IL6 INA INAVA INHBA ITGA1 ITGB8 ITPRIPL2 JAG1 KLHL5
KTN1 KYNU LAMA3 LAMB1 LAMC2 LBR LDHB LGR4 LIMCH1 LIPG LPCAT2 LRP8 LRRC8D MALT1 MICAL2 MOCOS MPZL1 MSN MT-ND1 MTHFD2L MYOCD NAB1 NAE1 NAMPT NCEH1
NCOA7 NEDD4L NFKBIZ NIBAN1 OLR1 OSMR PALLD PAPPA PARP14 PDE4B PDE4D PDIA3 PDLIM5 PDP1 PHLDB2 PLA2G4A PLAT PLAU PLSCR1 PPP4R1 PRDM1 PRKAR2B PRKD3 PRNP PRRG4
PTGS2 PTPN2 PTPRM PYGL RABGGTB RARRES1 RBMS2 RCAN1 RCN1 RDH10 RNF145 RNMT RP11-726G1.1 S100A6 S100A8 S100A9 S1PR1 SAMD9 SAT1 SAV1 SEH1L SERPINA3 SERPINB2 SERPINB3 SERPINB4
SERPINB5 SERPINB7 SERPINB8 SH3KBP1 SH3TC2 SLC16A1 SLC1A4 SLC25A37 SLC39A14 SLC39A8 SLC43A3 SLC6A15 SLC7A6 SLPI SMAD2 SOAT1 SOD2 SPRED1 ST6GAL1 STEAP4 STT3A SZT2 TAF1D TBL1XR1 TGFB2
TGFBI THBS1 THOC1 TLCD4 TM4SF1 TMBIM1 TMEM45A TMEM63A TNC TNFAIP3 TNFAIP6 TP53BP2 TTC13 URB2 VGLL3 VNN1 WASH5P WNT5A WWC2 ZC3H12C ZDBF2 ZDHHC21 ZDHHC5 ZNF462 ZNF532
